Gene list: 24hr simvastatin
Species: Rattus norvegicus
Database: Enrichr library TG GATES 2020
Set type: genes differentially expressed in rat or human cells and tissues after a compound
Resource: https://toxico.nibiohn.go.jp/english/

Genes (501):
Ncaph, Ncapd3, Diaph3, Acadvl, Tcf19, Pank1, Txnrd3, Spmip11, Hnrnpa1, Cyp51, Elovl2, Dut, Hmgcs1, Stac3, Haus7, Slc26a8, Cidea, Slc27a2, Blm, Rab11fip4, Tk1, H2ax, Ccdc3, Serpina7, Melk,
Thnsl2, Synpo, Pex11a, Plcxd2, Fabp7, Pclaf, Coq10a, Mis18a, Hirip3, Ube2c, Tmem192, Plk1, C2h4orf46, Cenpq, Cenpl, Atp5if1, Cyp26a1, Odad3, Kif20a, Lmnb1, Ca5a, Ubash3a, Sardh, Atosa, Pbk,
Akr1b7, Ift25, Klf2, Nutf2, Mbnl1, Aspg, Vwa8, Thrsp, Sun2, Gls2, Mzt1, Zwint, Wfdc21, Rgs16, Mad2l1, Birc5, Idi1, Rfc3, Ptprf, Bbs2, Ppfibp1, Cmss1, Spdl1, L3hypdh, Gck,
Ppif, Acss2, Chac2, Zdhhc2, Dnph1, Mims2, Rmdn2, Ethe1, Ncaph2, Ddhd1, Acot7, Csrp1, Hspb1, Cdk1, Trim37, Flot2, Akr1c3l1, Dctpp1, Stk17b, Fhip2a, Ube2s, Asf1b, Pctp, Fam89a, Tmem120a,
Racgap1, Nt5dc2, C8h3orf62, Kifc1, Cryl1, Fancd2, Enc1, Ywhaq-ps1, LOC100912602, DYNLT1A, Hacl1, Arl6ip1, Hacd1, Extl1, Prlr, Hsdl2, Rcan1, Cenpn, Fam110a, Rad51b, Knstrn, Hmgcl, Colq, Vrk1, Mid1ip1,
Gins1, Lin54, Adgrg2, Ccdc34, Dcaf6, Cdkn2d, Hnrnpu, Smc2, Lrrfip1, Atp2b2, Slc14a2, GM4961, Nuf2, Zcchc24, Bub1, Nap1l1, Tyro3, Hdc, Ssx2ip, Aldh1a1, Hsd17b7, Aurkb, Cep70, Nbn, Cenpf,
Tyms, Dtymk, Mal2, Uba5, Me1, Retreg1, Nsun4, Ppp1r3b, Agpat3, R3hdm2, Id2, Mms22l, Ctps2, Aurka, Awat1, Rpl39l1, Ska1, Cdc20, Mfsd2a, 1700020N01Rikl, Rab43, Ect2, Top2a, Ehhadh, Shcbp1,
Gale, Slc22a5, Arhgap18, Adam22, Cenpw, Srd5a1, Abca8a, Aig1, Lsm4, Plk4, Slc31a2, Ttk, Acot3, Psma7, Gde1, Kif18a, Prkab1, Rbfa, Tspo, Cr1l, Hpf1, Gal3st4, Spag5, Kntc1, Dmgdh,
Selenoh, Erg28, Klhl24, Acot2, Ncapd2, Rbl1, Haus4, Thyn1, Nim1k, Pole, Tor3a, RT1-CE5, Mvk, Cxcl13, Ppih, Gpx2, Tfrc, Acmsd, Cpt1a, Ankh, Acat2, Trim59, Dnajc9, Dhrs7, Laptm4b,
Hibch, H2az1, Nasp, Cdca8, Snrpa1, Esco2, Cks2, Manba, Rtn4rl1, Rbbp8, Clybl, Depdc1b, Cyp4a3, Acot8, Crem, Cenpk, Acaa2, Ccnb2, Atad2, Pmm1, Prim2, Kif20b, Mgll, Gpsm2, Dact2,
Mcm4, Cdca5l1, Poc1a, Aspm, Acbd6, Abhd1, Hadha, Tspyl4, C2cd2l, Elapor1, Lsm2, Dab1, Ppcs, Gsr, Tubb6, Hat1, Fmo1, E2f5, Rpa3, Akip1, Odf2, Bhlhe40, LOC100909491, Pttg1, Hltf,
Slc26a1, Pkib, Avpr1a, Inhbe, Map4k4, Bub1b, Sc5d, Prc1, Aldh1l2, Ociad2, Nudcd3, E2f8, Zwilch, Bche, Rpa2, Mpeg1, Polg2, Mvd, Cyp4v3, Dlgap5, Tsku, Ifnar1, Vnn1, Sorl1, Abcd1,
Shank2, Ndc1, Morc4, Fdft1, H2bc21, Yy1, Dhrs4, Nde1, Decr1, Ciroz, Timm21, Cyp17a1, Mboat1, C5h1orf50, Fads2, Acot4, Mef2d, Hmgcr, Wee1, Aass, Selenoi, Cpt2, Spc24, Nfatc2, Kif23,
Arhgap11a, Nrep, Acsl3, Slc23a2, Cenpi, Slc4a4, Fam149a, Phtf2, Acot1, Upb1, Akr7a3, Rrm1, Slc25a20, Xpo1, Abhd3, Klf6, Prodh1, Nsmce1, Gca, Cyp2j4, Pmf1, Mpc2, Lss, Abhd6, C18h18orf54,
Tceal1, Gas2l3, Cklf, Eci1, Sds, Irx1, Hsd17b2, Ttc32, Parpbp, Pard3, Rrp1b, Ccng2, Sez6, Ccna2, Chchd6, Pkdcc, Adh1c, Cbx5, Fkbp3, Cyp1a2, Trps1, Tubb4b, Ube2t, Fndc4, Aco1,
Sdc1, Igfals, Mcm6, Mnd1, Nfe2, Pgp, Gins4, Rnaseh2a, Tubb5, Nusap1, Cdkn1c, Pip4p2, Poc1b, Fdps, Hmmr, Decr2, Chtf18, Reep4, Aldh1b1, Acad11, Aacs, Lrp3, Cyp4a1, Syne1, Mgmt,
Sqle, Slc25a42, Exosc8, Impa2, Pklr, Slco1a4, Mki67, Mrps12, Rtn4rl2, Irs2, Rpp40, Jpt1, Epcam, Tom1l2, Cdca2, Xk, Ift57, Adh4, Rem2, Ppp2r2d, Stil, Anxa7, Ech1, Hsd11b2, Cdca3,
Plekhb1, Foxm1, Angptl4, Xpnpep2, Nr1d2, Espl1, Cenpe, Sass6, Kif18b, Slc38a3, D7ZEM2, Gnmt, Rab30, Kif22, Slco1a6, Klf11, Pgrmc2, Abcc2, H1f10, Mdfic, Chek2, Spc25, Tacc3, Cyp7a1, Msmo1,
Slc25a23, Fbxo5, Ddx6, Papss2, Saxo6, Rad21, Nudcd2, Xkr5, Psip1, Cdkn2c, Cdkn3, Otub2, Smc4, LOC102546784, Pdk4, Cnih4, Vegfb, Aarsd1, Sgk1, Cds1, Galk1, Cnot6l, St3gal1, Neto2, Nceh1,
Ezh2, Tmem14c, Hectd1, Foxa3, Ccnb1, Kif11, Bex3, Cenpt, Gabarapl1, Nipal2, Cenpm, Slc6a13, Iqgap3, Vangl1, Hadhb, Ccnf, Gtse1, Slc17a4, Hmgn2, Cacna1f, Crat, Sapcd2, Rfc4, Sgo1, Tsc22d1,
P2ry2
